MGS1370 Murine male age12wk tib anterior post cardiotoxin injection day7 v day3 GSE45577
Mus musculus, Enrichr library SysMyo Muscle Gene Sets

Study: GSE45577
Set type: genes differentially expressed in disease samples or models against controls
Resource: http://sys-myo.rhcloud.com/

Down-regulated or lower (253):
Knstrn, Defb1, Tacc3, Rasgrp4, Vrk1, Cip2a, Ptpn18, Fermt3, Lmnb1, Trpv2, S100a4, Uhrf1, Ect2, Ctsh, Trim30a, Klhdc4, Tcirg1, Ifi30, Cyp4f18, Rrm2, Akr1c13, Clic1, Gpnmb, Man2b1, Lyn,
P2ry6, Tpcn2, Ccnb2, Npc2, Cenpe, Tubb6, Fads1, Alox5ap, Hk3, Stxbp2, Spi1, Fes, Cybb, Stra6l, B3gnt8, Arhgef39, Apobr, Tgfbi, Pirb, Arrb2, Msln, Hck, Blnk, Akr1b8, Tmem86a,
E2f1, Cdca3, Ptpn6, Sh3bgrl3, Mt1, Ssh3, Pdpn, Clec4d, Ccnb1, C1qc, Pcsk9, Pnp, Adar, S100a10, Havcr2, Cd68, Tmem106a, Nek2, Snx1, Dhx34, Slfn10, Mt2, Ms4a6d, Gpr35, Edem1,
Cd300lb, Tubb5, Nckap1l, Kif22, Hacd4, Lig1, Gjb5, Csk, C3ar1, Hells, Zfp385a, Bub1, Kntc1, Otulinl, Anxa2, Trip13, Pf4, Tifab, Capg, Fyb1, Trem2, Ctsz, Ikbke, Clspn, Msr1,
Arhgap45, Septin9, Necap2, C5ar1, Nagk, BC055324, Shcbp1, Melk, Samhd1, G6pdx, Arhgap9, Racgap1, Anln, Lgals3bp, Tuba4a, Btk, Iqsec3, Rab3il1, Ncf4, F7, Asf1b, Mfsd12, Igsf6, Clec2i, Syne3,
Nectin4, AF251705, Rhog, Psat1, Tspo, Zfp593os, AI467606, Tapbp, Birc5, Itgb7, Rad51, Zc3h12d, Kif20a, Inpp5d, Gal, Glipr1, Sgk2, Gcnt1, Ccr5, Litaf, Slc25a1, Vsir, Cdc25b, Irf5, Pld4,
Plk1, Adam8, Dok2, Trim30d, Tlr13, Dok1, Edem2, Ddx39a, Hexa, Lgals3, Cyba, Tifa, Ucp2, Mx1, Slfn1, Mmp8, Klhl6, Unc93b1, Ctsd, Plxnb2, C1qa, Aprt, S100a6, Incenp, Mthfd1l,
Fcgr1, Chtf18, Ttk, Gtse1, Iqgap2, Slc2a6, Ccl9, Lgmn, Mefv, Naip2, Cstb, Cnr2, Ccnf, Kbtbd6, Timeless, Csf3r, Steap1, Mid1ip1, Sdc3, Ifi209, Arhgap22, Ccna2, Arhgap11a, Gpsm3, Apoc2,
Ifi27l2a, Plcg2, Myo1f, Il3ra, Pgap6, Emp3, Lat2, Laptm5, Sirpa, Mms22l, Arap1, Wfdc17, Ccne1, Sp100, Slc11a1, Mcm10, Mt4, Cdc20, Vill, Zbp1, Trim28, Ncf1, Atp8b4, Tnfrsf13b, Slc37a2,
Slc66a1, Treml6, Mymx, Stab1, Mcm4, Csf1r, Reep4, Tyrobp, Plac8, Top2a, Pgd, Pbk, Ap1s1, Dnah11, Slc29a3, Fxyd5, Cdca8, Rnh1, Abcc3, Bub1b, Mcm7, Amdhd2, Espl1, Olfm1, Coro1a,
Ppm1h, Chil3, Nrros
